Organism: Homo sapiens
Source: CM4AI KOLF21J CRISPRi Gene Perturbation Atlas, Harmonizome

Up-regulated genes (245):
ABO ANGPT4 ANGPTL6 ANKRD1 APELA APLNR APOBEC3G ART4 ATG4A ATPAF2 AZU1 B3GLCT BAIAP3 BICC1 BLNK BMP8B BRICD5 C11orf16 C17orf107 C19orf67 C1QL3 C20orf204 C4orf50 C6orf163 CA5A
CASP4 CCDC13 CCDC152 CCDC166 CCDC27 CCDC57 CCDC81 CCDC92 CCER2 CCN1 CCNA2 CD22 CD69 CFAP97 CHADL CHI3L2 CIMIP2A CLDN34 CLEC19A CLNK CMTM5 CNIH2 COL17A1 COMMD3 COX8C
CPB2 CRH CRX CSAG3 CSF2RA CSGALNACT2 DDTL DDX4 DDX47 DDX53 DEFB1 DNAJC5G DNASE2 ECM1 EFCAB9 EIF2AK2 ELN EXT2 FAM107A FAM167A FAM194C FAM229A FAM241A FAM90A26 FATE1
FCN3 FEZ1 FHL2 FOXD1 FRAS1 FRMPD1 FYB1 GABRB1 GAPDHS GFI1B GHRHR GMNC GPN3 GPR61 GPRC5A GSTM2 H2BC17 H4C1 HBZ HCLS1 HCRT HPGD HSPB9 HTR1E IFITM10
IFT54 IL17D IL36R INSL3 INTU ISL1 ISLR2 KAT2B KCNH3 KCNJ4 KCNJ9 KCNMB1 KDM2A KIAA1217 KLK11 KLK5 LAMP5 LEPROT LOC112694756 LONP2 LORICRIN LPO LRRD1 LRRN4 LRTM3
LTK MANEAL MATCAP1 MBTD1 MCM2 MED13 MEIOSIN MEP1B MNMIP1 MRGBP MROH5 MUC22 NCCRP1 NCR3LG1 NDP NDUFA11 NEUROD2 NLRC5 NOSTRIN NRROS NXPH3 OR10AG1 OR2L8 OR6A2 PADI2
PAGE4 PAICS PCBD2 PCCA PCDHAC1 PCDHB12 PCDHGA4 PCDHGB2 PCSK1 PDE6C PEBP4 PENK PGLYRP1 PLAAT4 PLAAT5 PLGLB2 PNLIPRP2 PNMA3 POPDC2 PPIC PPM1E PPP1R3C PRDM16 PRKCB PRR4
PRRT4 PSMA8 PSORS1C2 RAMACL RARA RFX8 RHEX RIPK3 RLN1 RNF112 RNF39 RNPEPL1 ROM1 RRAD RSPH10B SCGB1A1 SCGN SCP2 SEL1L2 SERPIND1 SETDB2 SHC2 SIM1 SIRPB2 SKOR2
SLC2A9 SLC6A12 SLC6A7 SLC7A4 SLITRK1 SPATA46 SPMIP2 SPTY2D1 ST18 SV2C TAOK3 TBC1D22A TBX3 TEPSIN TLE6 TM4SF1 TMEM151A TNS4 TOPORS TREX2 TRIM63 TRIM7 TTC22 TTLL2 TUBAL3
TUBB8 UBP1 UCN UCP3 UNC13B UPK3A USP50 VIT VNN1 WDR64 XPO5 ZBED6 ZC3H11B ZCWPW2 ZNF362 ZNF667 ZNF816 ZNF843 ZNG1F ZZEF1

Silenced gene: PSMA6
